meclozine-2424
Homo sapiens, Harmonizome dataset CMAP Signatures of Differentially Expressed Genes for Small Molecules

Set type: small molecule perturbation
Association: gene-small molecule associations by differential expression of gene following small molecule perturbation
Measurement: gene expression by microarray

Increased expression (97):
RND1, CA5B, TGFBR2, SOX4, FLOT1, HOXA11, SLC22A5, PLA2G3, OR1D2, SLC66A1, MSC, CASP10, ATP10B, MED16, OR2H2, IDS, CDC25C, ZFYVE9, YLPM1, NADK, GAL, ANGEL2, ACSBG2, SGCD, SLC2A8,
OASL, ANXA2P3, ADCY9, CD84, TP53I11, TONSL, RAB13, IFIT2, ADGRB1, AURKA, ZNF93, COX11, VPS33A, EDA, RAB40B, CCL27, CRH, SMARCA4, ZNF492, MAOA, EPHB1, PPT2, TCP10L, PTPRJ, GLYR1,
KIF1C, KAZALD1, ZFHX4, CREBBP, TAPT1, SEMA3A, CEP170B, ST6GALNAC4, TAS2R1, CRHR2, PPP1R12B, SIRPB1, RASAL2, PRPF18, PML, PDE4DIP, DRC4, RAB3GAP2, TMEM212, UBOX5, SH3BGR, STAB2, CBR3, SMG7, ACTN2,
FXYD2, PAX5, PSG1, PLEKHF1, NKX3-1, CEBPD, CD34, RNF6, SEMA6D, PIP4K2B, IFT122, APOC4, AFF1, AGGF1, TSC22D2, EIF5A2, ANGPT2, TBX6, ABCG1, TRIM10, PRKCQ, INPP5J

Decreased expression (99):
- ZNF219 (zinc finger protein 219)
- TAGLN (transgelin)
- PGGT1B (protein geranylgeranyltransferase type I subunit beta)
- TESK1 (testis associated actin remodelling kinase 1)
- PPFIA4 (PPFI scaffold protein A4)
- RNF122 (ring finger protein 122)
- ZNF354A (zinc finger protein 354A)
- BAG4 (BAG cochaperone 4)
- OXCT2 (3-oxoacid CoA-transferase 2)
- PWAR5 (Prader Willi/Angelman region RNA 5)
- PGGHG (protein-glucosylgalactosylhydroxylysine glucosidase)
- LYPLA2P1 (LYPLA2 pseudogene 1)
- TIMP2 (TIMP metallopeptidase inhibitor 2)
- RIN1 (Ras and Rab interactor 1)
- EEF1AKMT3 (EEF1A lysine methyltransferase 3)
- ZNF155 (zinc finger protein 155)
- TRANK1 (tetratricopeptide repeat and ankyrin repeat containing 1)
- LZTS3 (leucine zipper tumor suppressor family member 3)
- EMILIN2 (elastin microfibril interfacer 2)
- TSC22D4 (TSC22 domain family member 4)
- CHPF (chondroitin polymerizing factor)
- AIM2 (absent in melanoma 2)
- SLC38A10 (solute carrier family 38 member 10)
- DZANK1 (double zinc ribbon and ankyrin repeat domains 1)
- RPA4 (replication protein A4)
- ZNF580 (zinc finger protein 580)
- DTX4 (deltex E3 ubiquitin ligase 4)
- KCNMB3 (potassium calcium-activated channel subfamily M regulatory beta subunit 3)
- PEX26 (peroxisomal biogenesis factor 26)
- FAM204A (family with sequence similarity 204 member A)
- SETD1A (SET domain containing 1A, histone lysine methyltransferase)
- PLA2G12A (phospholipase A2 group XIIA)
- TTLL1 (TTL family tubulin polyglutamylase complex subunit L1)
- DOK3 (docking protein 3)
- B3GNT1
- TTPAL (alpha tocopherol transfer protein like)
- DGKG (diacylglycerol kinase gamma)
- KLHL28 (kelch like family member 28)
- INO80D (INO80 complex subunit D)
- RTL8A (retrotransposon Gag like 8A)
- ZNF528 (zinc finger protein 528)
- TRIM36 (tripartite motif containing 36)
- PMFBP1 (polyamine modulated factor 1 binding protein 1)
- SLC20A2 (solute carrier family 20 member 2)
- EFNA3 (ephrin A3)
- CDK6 (cyclin dependent kinase 6)
- TUBA4B (tubulin alpha 4b)
- ZNF226 (zinc finger protein 226)
- MRTFB (myocardin related transcription factor B)
- RAB3A (RAB3A, member RAS oncogene family)
- SH2D4A (SH2 domain containing 4A)
- NINJ2 (ninjurin 2)
- TSPAN32 (tetraspanin 32)
- WDR62 (WD repeat domain 62)
- TCTN2 (tectonic family member 2)
- FBRS (fibrosin)
- FSTL3 (follistatin like 3)
- ZDHHC24 (zDHHC palmitoyltransferase 24)
- CRY2 (cryptochrome circadian regulator 2)
- ZNF816 (zinc finger protein 816)
- PHC1 (polyhomeotic homolog 1)
- ZNF493 (zinc finger protein 493)
- MREG (melanoregulin)
- PIK3R2 (phosphoinositide-3-kinase regulatory subunit 2)
- MRPL44 (mitochondrial ribosomal protein L44)
- NECAB3 (N-terminal EF-hand calcium binding protein 3)
- LOC257152
- SHARPIN (SHANK associated RH domain interactor)
- ZMAT5 (zinc finger matrin-type 5)
- VEGFB (vascular endothelial growth factor B)
- ZBED8 (zinc finger BED-type containing 8)
- GPR85 (G protein-coupled receptor 85)
- NECTIN2 (nectin cell adhesion molecule 2)
- SLCO4A1 (solute carrier organic anion transporter family member 4A1)
- ASB7 (ankyrin repeat and SOCS box containing 7)
- MPZ (myelin protein zero)
- MCOLN1 (mucolipin TRP cation channel 1)
- HERC6 (HECT and RLD domain containing E3 ubiquitin protein ligase family member 6)
- RAB17 (RAB17, member RAS oncogene family)
- PBLD (phenazine biosynthesis like protein domain containing)
- OPLAH (5-oxoprolinase, ATP-hydrolysing)
- MYBBP1A (MYB binding protein 1a)
- SLC27A3 (solute carrier family 27 member 3)
- RHBDF1 (rhomboid 5 homolog 1)
- PCYT2 (phosphate cytidylyltransferase 2, ethanolamine)
- IGFLR1 (IGF like family receptor 1)
- OTUD3 (OTU deubiquitinase 3)
- TRDMT1 (tRNA aspartic acid methyltransferase 1)
- MICAL3 (microtubule associated monooxygenase, calponin and LIM domain containing 3)
- CRELD1 (CRELD disulfide isomerase 1)
- CHMP7 (charged multivesicular body protein 7)
- KLHL21 (kelch like family member 21)
- KANSL1L (KAT8 regulatory NSL complex subunit 1 like)
- LPAR6 (lysophosphatidic acid receptor 6)
- SLC31A2 (solute carrier family 31 member 2)
- TRAIP (TRAF interacting protein)
- PADI2 (peptidyl arginine deiminase 2)
- SPR (sepiapterin reductase)
- CHRNA10 (cholinergic receptor nicotinic alpha 10 subunit)
